Organism: Homo sapiens
Source: Harmonizome dataset NIBR DRUG-seq U2OS MoA Box Gene Expression Profiles
Set type: drug perturbation
Association: gene-drug perturbation associations by differential expression of gene following drug perturbation
Measurement: gene expression by RNA-seq

Increased expression (1):
MYL6

Decreased expression (1):
- LEMD2 (LEM domain nuclear envelope protein 2)

Gene set: CA-17-QL18_0.1uM
Dose=0.1uM, (2S)-4-cyclohexyl-2-[[1-[(4-nitrophenyl)methyl]-2-oxo-4,5-dihydro-3H-1-benzazepin-3-yl]amino]butanoic acid, Angiotensin AT2 Antagonists targeting AGTR2 (Novartis, 22878749)
Link: https://pubchem.ncbi.nlm.nih.gov/compound/22878749
